Organism: Homo sapiens
Source: Harmonizome dataset CM4AI KOLF21J CRISPRi Gene Perturbation Atlas
Set type: gene perturbation
Association: gene-gene perturbation associations by differential expression of gene A following perturbation of gene B
Measurement: gene expression by RNA-seq

Increased expression (299):
LRRTM1, ARSA, BIRC3, CA9, SFTPD, TDRD6, TDRD1, ZSCAN20, FSCN3, TNS4, RGPD6, OXCT2, UMODL1, SYNDIG1L, OOEP, GRIA2, EGFL6, PPBP, HCRTR1, PGAM4, GLUD2, MRPL53, C8orf48, NME8, FAM3C,
MSS51, PTH2, PAX3, OLIG1, CR1, RLN1, TTLL9, PNLDC1, CYP4A22, CNTN2, PCDHGA12, SMCO2, DHRS2, NR2F2, CHTF8, LKAAEAR1, EPSTI1, ASCL5, NLRP7, CLNK, ABCA4, SPON2, MROH6, CRIP1, IFI6,
LRRC63, GPR108, SLC37A2, CYP26A1, ADH6, CLCN1, THSD1, HMX3, AIPL1, ITIH6, SOX30, ALOX15, COXFA4L3, GOLGA6L7, TNFRSF11B, EFNB1, SIM1, SPI1, ASB11, MYZAP, ABCC11, BHLHE41, HTR3C, KL, C4orf50,
MROH5, STYXL2, SMIM36, CATSPERH, OR9H1, SPMAP1, ACKR5, C17orf114, CCDC194, SMIM35, IHO1, CFAP107, SLC49A3, C1QTNF12, CBLIF, EOLA1, LRRN4CL, LTK, ASIC3, ELAVL4, ISM2, LOC124900192, CES3, SLC22A11, NTRK2,
HRH3, PLEKHG7, IAH1, GCLC, BTN3A2, CEMP1, CARD18, SLC35D3, PCDHA5, SCART1, PGLYRP1, GLIPR1L2, CACNG2, TMEM179, TLR2, PTP4A1, AXDND1, DAO, CYP2F1, STAR, PTPRH, OAS3, LIPH, NKPD1, SHOX2,
CAGE1, RSPH10B, DRD2, VSTM1, MUC19, ALOXE3, ISLR, KISS1, KLK7, ILDR1, MSR1, KCNF1, LAIR1, ADAM2, RBMXL3, OR56A3, DNAH12, EPB41L4A, KCNS2, C11orf91, PABPC4L, CRYBB2, POU1F1, EMX2, SEBOX,
CHIT1, ITGA11, MAT1A, CCNA1, LMX1B, C10orf105, TTC29, SYT5, EVI2A, NPM2, GOLGA8K, GOLGA8M, DDIT3, CCDC170, TSPAN16, INSL6, NYX, COL9A2, TPPP3, KCND1, ACSBG2, LRRC3, PRH2, SDS, OR4D1,
DND1, SLC22A31, CISH, ZNF750, SLA2, AOC2, MAPK8IP2, AGR2, OR13A1, TTC36, CD8A, SULT1C4, ABHD1, ADIRF, LAMP5, NUTM2G, ITPKA, ARMCX6, CGGBP1, RNF222, VTCN1, MT1E, RGPD5, TMEM132D, KCNK17,
TFAP2E, SULF1, MFSD6L, KPNA7, TGM6, IFITM10, ZMYND12, FOSB, APOH, PPP1R3G, MSANTD1, NHLH2, CCDC180, ACP5, GPATCH11, CRB2, PPM1B, MYOCD, USP40, PPP1R16B, ALPK1, PRRG1, CXXC1, TCF12, WRAP73,
FGF13, MRPL16, ADGRV1, SNED1, AJAP1, DLGAP1, LARP1, SNRPA1, BYSL, DYNC1I1, ETS2, SCAP, UNC45A, SOD1, F2R, PELO, RASL11B, EXD3, USP15, CIT, ZNF10, SIPA1L2, COPS5, DDRGK1, SMIM26,
DRC8, CYP2U1, AMZ1, BMP6, ACTR2, CEBPG, VTI1B, PDGFRB, CCDC92B, SEMA3E, SOX6, HEYL, FAM89A, DIAPH2, SPATA1, ADAMTS4, NBPF20, C1QTNF6, MICAL2, B2M, CFAP73, SH3BP5L, ATPAF1, KPNA4, GPC3,
GBGT1, BDNF, HSD11B2, HIPK3, DNAH14, TIMP1, KHDRBS2, CDK1, TMPRSS4, TNNC1, DDX54, ESPL1, SLC39A14, KLHL18, CLINT1, POLR2A, GNAQ, ZNF776, BRAP, DCPH1, NACC2, ENDOG, RASA1, CHRNA7

Decreased expression (144):
MCM9 ZNF578 ZNF576 NT5C3B C10orf143 NECAB1 AIFM2 ADAMTS2 TRIM21 STK16 KCNE3 EMP2 TLCD4 FAM229B PTCD1 KCTD13 MNAT1 SEMA6C ZNFX1 KIAA0319 SLC6A9 EGLN1 PIGU USP5 PLCG2
IRF2BP1 NPIPB6 TEAD1 TASOR2 DYNLL1 CCDC50 PLAA ATPSCKMT SPP1 RGL4 H2BC10 FABP12 KISS1R FLI1 PLEKHB2 PLXNB1 SUSD2 CEP19 FREM3 H2BC13 GUCY1B1 PELI3 TMEM196 SLC22A1 NOXA1
OPLAH ADGRB2 ZSWIM1 ENPP3 HCN3 HORMAD2 ANKRD18A GSTM4 SPDYE21 SERPINB8 IL32 DNAJB7 SAP25 APBB3 BANK1 SLFNL1 CDHR2 LCN2 TCIRG1 RANBP3L RAB4A MUC16 GRIN3A ANKS4B NEIL1
KCTD19 GPR171 KCNK13 PDZD7 GRM3 IL23A OSMR DGKQ BLOC1S3 NKD2 VSIG10 CSNK2A1 CAB39 HNRNPA1 NUP188 TMEM181 GMCL1 CASZ1 XPO6 ADCY9 CDADC1 ETNK1 KLHL2 TRAPPC2L FAM161A
PSMF1 RRM1 ST3GAL5 MRAP2 CPNE8 LEO1 MLEC TFPI2 FKBP10 RXRB MYBPC2 JAK1 KITLG GUK1 TST MTRR CRY2 ZNF17 LRCH3 H2AC16 STARD10 PRPF3 UBXN2A KIAA0232 ZDHHC14
CCT3 COPZ1 MAST1 RFTN1 SPDYE1 NKAIN4 CDC42EP4 CAVIN1 UNC13B EIF4H CNOT6L HSPA9 MANSC1 ZNF528 KICS2 HSF2BP EYA2 SYT13 ALKBH5

Set: VPS52
vacuolar protein sorting 52 homolog (S. cerevisiae). This gene encodes a protein that is similar to the yeast suppressor of actin mutations 2 gene. The yeast protein forms a subunit of the tetrameric Golgi-associated retrograde protein complex that is involved in vesicle trafficking from from both early and late endosomes, back to the trans-Golgi network. This gene is located on chromosome 6 in a head-to-head orientation with the gene encoding ribosomal protein S18. Alternative splicing results in multiple transcript variants. [provided by RefSeq, Jan 2014] (NCBI Entrez Gene Database, 6293)
